Organism: Homo sapiens
Source: CM4AI KOLF21J CRISPRi Gene Perturbation Atlas, Harmonizome

Up-regulated genes (220):
PRR18, COMTD1, LDLRAP1, RINT1, TRIM50, FPR1, OAS1, CD19, ANKRD55, PRR23A, STOML1, ETV7, CDHR4, EPX, TMEM45B, TNFSF4, CDC20B, HEATR4, MKRN3, ISCU, BIRC3, PANO1, SNPH, C8orf48, PCGF3,
GOLGA8M, TMEM225B, PCDHGA12, PEAK3, EBF1, PIH1D1, ZNF491, RECK, FAM240A, CLCN6, ALG10B, DRD2, ZNF81, CAPN3, LOC124900192, SPNS3, SKA2, C17orf114, TMPPE, ZNF684, BCAT2, RPEL1, MORN5, TTC1, SCN3A,
TCEA3, ATOH8, ALDH8A1, SERPIND1, MCCD1, COL15A1, ZNF470, KLK6, FAM151A, LRRC36, EPHB3, PPAT, RPL3L, RAET1E, POLDIP2, OR6B3, IZUMO4, TRPC4, APOA5, TMEM255A, WNT16, GDF3, SOCS6, RGS19, PIK3C2G,
FMO2, H3C13, AADACL3, IL4R, ASAH2, ZNF8, KCNJ4, NIPA1, CAND1, SLC30A10, MSC, SSTR3, CD27, MAGEA10, SPNS2, EDN2, LARP1, HAS1, ACOT1, UPK3B, GRM2, YAP1, HK3, SCN7A, MTCH2,
TLR10, ASIC4, KLHDC8A, SCT, MS4A4E, GOLGA8H, CLCNKA, SPINT4, OR10AG1, NUDT9, TBC1D3I, POLR1C, SORD, RFPL3, CCDC89, FETUB, DUSP29, EPOP, CA9, SNRPB, DAND5, SGCG, CEP135, GOLGA8T, HAL,
SMIM47, MEIS2, TMEM163, MOV10L1, ITGAL, KRT80, EFCAB12, SCN10A, OLIG3, PTH2R, VCX3B, NRXN3, HGD, DLK2, TMT1B, HEATR6, FOXP3, KCNE1, FSTL3, SLC28A3, KCNIP1, ANO3, TMEM151A, HROB, ESPNL,
ROPN1B, ALDH3B1, MEOX1, MRLN, MME, ZNF492, SERTM1, PRAP1, DGCR6, KLRK1, TEX53, CBLN3, ANXA2R, TMOD4, ZGLP1, GLYATL1B, MPND, VSTM2A, CAV2, VWA5B2, OSM, GCM2, ERCC4, ZNF396, MYBPC1,
SLCO1B3, TMPRSS4, GRIN3B, WNK4, TGM4, HTR3C, CNR2, CHST5, RLN2, ADAM29, TSHZ2, PBLD, HDAC7, CFHR3, ARX, RAB27B, POTEI, GPR35, MS4A13, APOA1, HRG, PAGE2B, SGCB, B4GALNT2, BHLHA15,
PCDHGA2, SLC25A37, PNMA6F, PLIN4, SERPINA10, GFY, OPCML, TMEM132E, HPCAL4, MGAT5, EFCAB9, SAMD15, SURF4, CPHXL, WNT9B, PCDHGB4, ENDOG, NME5, APOB, ZBTB11

Silenced gene: ANKRD28
